Stat3 Muscle Satellite Injury-Induced GSE68736 1
Mus musculus, Enrichr library RNAseq Automatic GEO Signatures Mouse

Study: GSE68736
Set type: genes differentially expressed between conditions of a GEO RNA-seq study

Up-regulated or higher (250):
9330159F19Rik, Abi3bp, Ablim1, Acsl3, Acvr2a, Adam12, Add3, Adgrg1, Agtr2, Akap13, Anxa3, Anxa5, Apoe, Ar, Arhgap42, Arhgap6, Arrdc4, Art3, Asap1, Atp2a3, Atp6ap2, AW822252, B2m, Bgn, Bpnt1,
Cald1, Carinh, Cav1, Ccl2, Ccl5, Ccl7, Ccnd2, Cd109, Cd274, Cd74, Cd83, Cd9, Cd93, Cers6, Chrnb2, Chsy1, Cilp, Cma1, Col15a1, Col18a1, Col1a1, Col4a1, Col4a2, Col5a3, Col6a1,
Col6a2, Col6a6, Cpne2, Cpq, Cpxm2, Creb3l2, Crispld2, Ctso, Cxcl1, Cxcl10, Cxcl2, Dcn, Ddit4l, Dkk2, Ebf1, Ece1, Efr3b, Eif2ak3, Endod1, Enpep, Enpp2, Enpp3, Entpd1, Ext1, F830016B08Rik,
Fbn1, Fbxo42, Ferry3, Fhl1, Fmnl2, Fn1, Foxs1, Fryl, Fstl1, Gbp2, Gbp6, Gbp7, Gbp9, Gclc, Gcnt4, Gfod1, Gfra2, Gjb2, Gjb5, Glud1, Gm10036, Gm11149, Gm11737, Gm13889, Gm2606,
GM28048, Gm4767, Gm5879, Gm5970, Gm7336, Gm8752, Grk5, Gstm1, Gstm2, Gvin-ps2, H2-Aa, H2-Ab1, H2-D1, H2-Eb1, H2-K1, H2-Q5, H2-Q6, H2-Q7, Hacd4, Hmga2, Hmox1, Ier3, Ifi47, Ifih1, Ifit1,
Igf1, Igfbp6, Igfbp7, Igtp, Iigp1, Iigp1c, Il12a, Il15ra, Il33, Il34, Il6, Impact, Irf1, Irgm1, Irgm2, Itga5, Itgav, Itgb2, Itm2b, Itpr2, Jag1, Kcnj2, Kitl, Kmt2e, Lgals3bp,
LHFP, Lhfpl2, Lin7a, Lipa, Lmo2, Matn2, Mn1, Mrgprf, Ms4a6b, Msc, Mtus1, Myadm, Nek7, Nherf2, Nhsl2, Niban1, Nid1, Nipal1, Nlrc5, Nr4a2, Tec, Nr4a3, Nrep, Nrp1, Nt5e, Ntn4,
Nupr1, Oaf, Oasl1, Orm1, P2ry1, Padi6, Pcdh19, Pitpnc1, Pkp1, Pla2g4b, Plekha6, Plekhh2, Popdc1, Ppp1r16b, Prkar1b, Prss23, Ptgs2, Ptp4a2, Ptpre, Tns1, Rab7b, Rapgef5, Rarres2, Retreg1, Rtp4,
S100a4, Samhd1, Sars1, Cd36, Scd1, Scml4, Scn7a, Sdc2, Sele, Septin4, Septin5, Serpine2, Slc1a4, Slc43a2, Slc6a9, Slco3a1, Slfn2, Smpd3, Sorbs2, Sparc, Sparcl1, Spata13, Sphkap, Spon2, Stat1,
Stk10, Synj2, Synpo2, Tagln, Tap1, Tbc1d9, Tgfb2, Tgm2, Tgtp2, Timp3, Tlr4, Tmem140, Tmod1, Tril, Trim3, Trpm3, Tspan2, Vegfa, Vldlr, Wls, Zfp719, Zfp950, Zmat3, Zmiz1

Down-regulated or lower (250):
2410002F23Rik, Abcc9, Adamts3, Adamts4, Adamts5, Adamtsl1, Adgra3, Ahcy, Ahr, AI464131, Akna, Akt2, Arid3b, Asap3, Asb4, AW551984, B3gnt5, Barx2, BC035947, Bdkrb1, Birc3, Bmpr1b, Bub1b, C2cd3, Cacna1d,
Cadps2, Casp4, Ccdc57, Ccnb1, Ccne1, Cdca8, Cdh6, Cdkn1c, Cdr2l, Cenpi, Cenpu, Cep85, Ces2d-ps, Chadl, Chmp1a, Chtf18, Col19a1, Coq8b, Coro6, Cpa4, Cyfip2, Dagla, Dclre1a, Dhcr24, Dlg2,
Dnajb1, Dnajc9, Dok7, Dpy19l3, Dst, Duxbl1, E2f2, Eef2-ps2, Efnb2, Eif2b2, Epb41l3, Epcip, Exo1, Extl1, Fam234b, Far2, Fas, Fer1l5, Flot1, Flrt3, Fndc4, Fut2b, G430049J08Rik, Gcfc2, Gcnt2,
Gfpt2, Gins1, Glul, Gm10171, Gm10288, Gm15280, Gm16318, GM21967, Gm28042, Gm6543, Gm9923, Gpam, Gpr39, Gpx3, Hdac10, Hdac4, Hdhd3, Hk2, Hmcn2, Hmgn2, Hpse, Hus1b, Ifitm3, Ift52, Igf2bp2,
Igsf10, Ikzf4, Il13ra1, Ilkap, Ints3, Jam3, Kcnab3, Kcnc3, Kcnh7, Kcnrg, Kif21a, Kif26b, Krt18, Lama3, Lancl3, Lca5, Lig1, Lix1, Lmcd1, Lmnb2, Man1a, Mblac2, Mcm2, Mcm3, Mcph1,
Mcrs1, Med28, Mest, Mgat5, Mlf1, Mllt6, Mns1, Mob3a, Mt1, Mt2, Mterf4, Mthfd1, Mybpc1, Mybpc2, Myh1, Mzt2, Nav2, Ncapd2, Ncaph, Nfasc, Nicn1, Nle1, Nptx1, Nsun4, Nt5dc2,
Nt5el, Nup210, Nup43, Oplah, Or2y7, Osmr, Pappa, Pcdh17, Pcsk9, Pde1c, Pde4d, Phf8, Piezo2, Pkig, Plet1, Pmaip1, Polq, Prim1, Pros1, Ptar1, Ptprk, Rab18, Rab6b, Ramacl, Rarb,
Rasal2, Rdh10, Reep1, Rfc5, Rnf125, Ror1, RP23-348F1.1, RP24-560O24.2, Rph3al, Rps12-ps9, Rrm2, Rrp1b, Rtn4ip1, Runx2, Sbno2, Scg2, Scn5a, Scrn1, Sema4f, Serpina3m, Serpina3n, Serpini1, Slc10a6, Slc16a2, Slc30a2,
Slc41a1, Slc66a2, Slc7a8, Smc1a, Sms-ps, Socs2, Sorcs2, Spred1, Spry3, Srsf10, Stac2, Stard13, Stat3, Steap4, Sting1, Styxl2, Sulf1, Svip, Syt12, Sytl2, Tesk2, Tgds, Thbs2, Tiam1, Tle2,
Tmem151b, Tmem229a, Tmem255a, Tmem51, Tmtc2, Tnfrsf1a, Tnnt1, Trim46, Trip13, Trp53i11, Tshz2, Ttk, Ttc4, Ttll1, Tubgcp2, Tubgcp3, Txlna, Ubxn2b, Uck2, Vmp1, Wwp2, Zcchc3, Zfp462, Zfp7, Zfp711
